# BRD-K00007652_-666_A375_6.0_h_10.0_um

Organism: Homo sapiens
Source: Harmonizome dataset LINCS L1000 CMAP Signatures of Differentially Expressed Genes for Small Molecules
Set type: small molecule perturbation
Association: gene-small molecule associations by differential expression of gene following small molecule perturbation
Measurement: gene expression by L1000 assay

Increased expression (85):
TGFB2 CRABP2 PDGFRA TBC1D31 KCNK1 TM4SF4 KLK5 IGFBP7 OSBPL10 PPA1 PALLD ACTN1 AHNAK TM4SF1 SOX9 CSRP1 DUSP1 ACTG2 LGALS1 SERPINB1 ANKRD27 PDLIM5 CAPN2 MMP7 CRYAB
PTGDS SAMD4A CNN1 COL14A1 ADRB2 ANXA4 CHI3L1 KCNMA1 TPD52L1 RARRES1 DUSP10 LXN CLDN3 SYNM AMOTL2 SMAD3 ADGRE5 GSN SEMA3C AKAP12 PLAU NLRP2 ALCAM GPRC5B ANXA1
MEST LMOD1 TPM4 TPM2 JUN CLIC4 CLDN4 RGS2 SLC5A6 MET RAB29 DDAH1 ATF3 RAMP1 GABRP IGFBP4 OXTR DST MT2A CHIC2 CCN1 OXSR1 KRT18 PEG10 VCL
RHOB PHLDA2 KRT7 MFAP5 GPRC5A DNAJB2 FHL2 CD55 MYLK MXRA7

Decreased expression (14):
- 1060P11.3
- AKAP8 (A-kinase anchoring protein 8)
- BAMBI (BMP and activin membrane bound inhibitor)
- CD99 (CD99 molecule (Xg blood group))
- DDIT4 (DNA damage inducible transcript 4)
- EDEM1 (ER degradation enhancing alpha-mannosidase like protein 1)
- GRK2 (G protein-coupled receptor kinase 2)
- H2BC12 (H2B clustered histone 12)
- HES1 (hes family bHLH transcription factor 1)
- ID3 (inhibitor of DNA binding 3)
- SCD (stearoyl-CoA desaturase)
- SDC2 (syndecan 2)
- SEPTIN10 (septin 10)
- TCF4 (transcription factor 4)
